# CPC005 HT29 24H-chlorphensin carbamate-10.0

Organism: Homo sapiens
Source: Enrichr library LINCS L1000 Chem Pert
Set type: genes differentially expressed after treatment with a drug or compound
Resource: https://clue.io/

Up-regulated or higher (57):
ABAT, ABCA1, ABCA6, ACSF2, ADIPOR1, ADIPOR2, AKAP9, APMAP, ARHGAP28, ASB4, ASXL2, ATG9A, ATP2B2, ATP6V0A1, B3GALT1, BMP7, BNC2, BTN3A2, C1QA, C2CD2L, C6orf15, CAPZA2, CCHCR1, CD163, CD320,
CD86, CDC14B, CDC40, CHD4, CREB3L1, DCUN1D4, DUSP7, ECPAS, EIF2B3, ESR1, FERMT2, GPER1, HADHA, IFNA2, INO80B, IPPK, ITGB4, KCND3, KIAA0319L, KIF2A, KLHL27, NMT1, NPR2, NR3C1, OSBPL7,
PLA2G2E, RBMX, RNPS1, SIGLEC8, SPICE1, TADA3, TAPBPL

Down-regulated or lower (64):
- TALDO1 (transaldolase 1)
- STX4 (syntaxin 4)
- YRDC (yrdC N6-threonylcarbamoyltransferase domain containing)
- BMP10 (bone morphogenetic protein 10)
- HTATSF1 (HIV-1 Tat specific factor 1)
- EPOR (erythropoietin receptor)
- PUM2 (pumilio RNA binding family member 2)
- ZNF839 (zinc finger protein 839)
- CXCL13 (C-X-C motif chemokine ligand 13)
- KCNJ16 (potassium inwardly rectifying channel subfamily J member 16)
- SESN1 (sestrin 1)
- IKBKE (inhibitor of nuclear factor kappa B kinase subunit epsilon)
- ZSCAN2 (zinc finger and SCAN domain containing 2)
- SLC14A2 (solute carrier family 14 member 2)
- LGI1 (leucine rich glioma inactivated 1)
- GLP2R (glucagon like peptide 2 receptor)
- GARRE1 (granule associated Rac and RHOG effector 1)
- C1orf54 (chromosome 1 open reading frame 54)
- COL8A1 (collagen type VIII alpha 1 chain)
- CFLAR (CASP8 and FADD like apoptosis regulator)
- PRB1 (proline rich protein BstNI subfamily 1)
- C1orf35 (chromosome 1 open reading frame 35)
- B9D2 (B9 domain containing 2)
- APBA1 (amyloid beta precursor protein binding family A member 1)
- CLDN15 (claudin 15)
- ABO (ABO, alpha 1-3-N-acetylgalactosaminyltransferase and alpha 1-3-galactosyltransferase)
- ZNRF4 (zinc and ring finger 4)
- ASS1 (argininosuccinate synthase 1)
- LOX (lysyl oxidase)
- ARIH1 (ariadne RBR E3 ubiquitin protein ligase 1)
- TANC2 (tetratricopeptide repeat, ankyrin repeat and coiled-coil containing 2)
- RASA1 (RAS p21 protein activator 1)
- PSMC6 (proteasome 26S subunit, ATPase 6)
- NOX1 (NADPH oxidase 1)
- DTX2 (deltex E3 ubiquitin ligase 2)
- LILRB3 (leukocyte immunoglobulin like receptor B3)
- MIA2 (MIA SH3 domain ER export factor 2)
- CLU (clusterin)
- DNAAF2 (dynein axonemal assembly factor 2)
- ALDH3A2 (aldehyde dehydrogenase 3 family member A2)
- CALY (calcyon neuron specific vesicular protein)
- DYRK1B (dual specificity tyrosine phosphorylation regulated kinase 1B)
- DMWD (DM1 locus, WD repeat containing)
- CTTN (cortactin)
- ST8SIA3 (ST8 alpha-N-acetyl-neuraminide alpha-2,8-sialyltransferase 3)
- METRN (meteorin, glial cell differentiation regulator)
- ZZEF1 (zinc finger ZZ-type and EF-hand domain containing 1)
- DPYD (dihydropyrimidine dehydrogenase)
- EXT2 (exostosin glycosyltransferase 2)
- DSCR4 (Down syndrome critical region 4)
- ATP2B1 (ATPase plasma membrane Ca2+ transporting 1)
- BEX4 (brain expressed X-linked 4)
- NGRN (neugrin, neurite outgrowth associated)
- HHEX (hematopoietically expressed homeobox)
- DPM3 (dolichyl-phosphate mannosyltransferase subunit 3, regulatory)
- BABAM2 (BRISC and BRCA1 A complex member 2)
- PTPN21 (protein tyrosine phosphatase non-receptor type 21)
- ADK (adenosine kinase)
- PIGF (phosphatidylinositol glycan anchor biosynthesis class F)
- APIP (APAF1 interacting protein)
- IL27RA (interleukin 27 receptor subunit alpha)
- POLR1HASP (POLR1H antisense, pseudogene)
- DHRS2 (dehydrogenase/reductase 2)
- ZRSR2 (zinc finger CCCH-type, RNA binding motif and serine/arginine rich 2)
